# BRD-A56592690_PX12_VCAP_6.0_h_30.0_um

Organism: Homo sapiens
Source: Harmonizome dataset LINCS L1000 CMAP Signatures of Differentially Expressed Genes for Small Molecules
Set type: small molecule perturbation
Association: gene-small molecule associations by differential expression of gene following small molecule perturbation
Measurement: gene expression by L1000 assay

Increased expression (254):
CST1, HLA-DQA1, NFKBIA, CYB5A, NFIL3, EIF5, C1R, PYCARD, CCL4, CHMP4A, TAGLN2, DRAM1, BTG2, DCN, BIRC2, PLA2G2A, ISG20, MAN2B1, EIF5A, CTSS, NFE2L3, GNAS, TNIP1, COBL, CDK2AP1,
GAL, DENND2D, CADM1, CXCL14, TMEM176B, TRAFD1, SLC2A6, SOCS1, NFKB1, CTSE, SERPINB9, PCK2, TICAM1, EGR2, GBP2, GEM, TNFAIP6, TGFBI, CFB, DDIT4, CHI3L1, WARS1, TNFRSF12A, HLA-A, FCGR1BP,
CCR7, CEBPB, PSMB9, ADM, NQO2, BIRC3, NINJ1, IFNGR2, NFKB2, TUBB2A, HILPDA, RUNX3, HCP5, CD300A, C1QB, SLC7A7, CEMIP, ATF3, PPP1R15A, CH25H, MS4A4A, CLIC4, IER5, TAP1, H2BC8,
CYB5R2, IDO1, DUSP6, ID3, MLLT11, TGFB1, SERPINA1, VSIG4, BAG3, TOX3, TF, AQP1, PERP, 1060P11.3, IFI30, TENT5A, VDR, RGS1, RHOG, FCGR2A, SFRP4, CD163, SDC4, RND3, PLIN2,
PAM, VAMP5, SERPINA5, FXYD5, IER3, COXFA4L2, H2BC21, CD14, LSR, TCIM, CCL2, RASSF4, ITGAM, BMP2, SOX4, DEPP1, CSF1, PCSK1, CCL8, CHI3L2, SCG2, MOXD1, PHLDA2, LTF, PCK1,
JUNB, HLA-E, FZD7, CYLD, LIF, TESC, RELB, RGS16, RBP1, CSRNP2, KCTD5, VEGFA, ADH1B, IRF1, PCOLCE, HSPA6, GPER1, RND1, HOOK2, RRAS2, PLAU, CX3CL1, ICAM1, SLC31A2, GCNT3,
JUN, TMEM176A, MVP, TNFRSF9, TFE3, CXCL9, CCL20, TPP1, HLA-C, SOX9, CEMIP2, PSMB8, CHAC1, MAPT, ID2, CA2, SOD2, GBP1, C1QA, TMEM158, TNFAIP3, CXCL8, TUBB2B, TYMP, CXCL13,
CEBPD, BCL3, HSPA1A, AIF1, FABP7, TLR2, POLD4, CBR3, CYP1B1, MMP12, MEOX2, EFNA1, CDKN1A, NIBAN1, SERTAD2, CD83, MS4A6A, MIA, PELI1, CD69, ME1, H2AC6, AHCYL2, H2BC5, SELE,
TRAF1, HLA-G, MTMR11, RGS3, HSPB8, FILIP1L, IRF8, IL15RA, AZGP1, FGD6, NUPR1, VCAM1, SLC12A7, JADE2, GCH1, CXCL10, RRAS, TNFAIP2, GADD45B, HLA-DQB1, IL32, OPTN, SOCS2, MICALL2, ILK,
TPBG, KLF4, CLEC7A, CARS1, NCF2, NR4A2, EBI3, HTATIP2, SLC7A5, SOX11, PDGFRA, RGS2, NFKBIE, ACKR3, INSM1, MIR22HG, SNX11, HMOX1, RIPK2, NFKBIB, NNMT, HLA-B, HLA-F, SERPINA3, ZFP36,
PMAIP1, S100B, EPB41L3, CXCL11

Decreased expression (114):
- TTC19 (tetratricopeptide repeat domain 19)
- IFI27 (interferon alpha inducible protein 27)
- SERPINB2 (serpin family B member 2)
- PCMT1 (protein-L-isoaspartate (D-aspartate) O-methyltransferase)
- TYRP1 (tyrosinase related protein 1)
- NDRG3 (NDRG family member 3)
- CSE1L (chromosome segregation 1 like)
- ADRB2 (adrenoceptor beta 2)
- NCAPG2 (non-SMC condensin II complex subunit G2)
- FANCI (FA complementation group I)
- PSMG1 (proteasome assembly chaperone 1)
- LDHB (lactate dehydrogenase B)
- CDK1 (cyclin dependent kinase 1)
- TBC1D4 (TBC1 domain family member 4)
- CENPU (centromere protein U)
- MTDH (metadherin)
- C2CD5 (C2 calcium dependent domain containing 5)
- ANXA1 (annexin A1)
- CAPZA2 (capping actin protein of muscle Z-line subunit alpha 2)
- EIF4E (eukaryotic translation initiation factor 4E)
- TMT1A (thiol methyltransferase 1A)
- GLUD1 (glutamate dehydrogenase 1)
- GPD1L (glycerol-3-phosphate dehydrogenase 1 like)
- HLTF (helicase like transcription factor)
- AKAP1 (A-kinase anchoring protein 1)
- NFIB (nuclear factor I B)
- ALDH1A3 (aldehyde dehydrogenase 1 family member A3)
- PNMA8A (PNMA family member 8A)
- MYH11 (myosin heavy chain 11)
- NET1 (neuroepithelial cell transforming 1)
- AHNAK (AHNAK nucleoprotein)
- EBAG9 (estrogen receptor binding site associated antigen 9)
- GPNMB (glycoprotein nmb)
- CDKN1B (cyclin dependent kinase inhibitor 1B)
- GRWD1 (glutamate rich WD repeat containing 1)
- GINS1 (GINS complex subunit 1)
- TGFBR2 (transforming growth factor beta receptor 2)
- VRK1 (VRK serine/threonine kinase 1)
- GLOD4 (glyoxalase domain containing 4)
- GOLGA8A (golgin A8 family member A)
- ARL6IP1 (ARL6 interacting reticulophagy regulator 1)
- TOP2A (DNA topoisomerase II alpha)
- IPO7 (importin 7)
- TARP (TCR gamma alternate reading frame protein)
- ACTG2 (actin gamma 2, smooth muscle)
- TOMM70 (translocase of outer mitochondrial membrane 70)
- HMGB2 (high mobility group box 2)
- RRM2 (ribonucleotide reductase regulatory subunit M2)
- HPGD (15-hydroxyprostaglandin dehydrogenase)
- PPP3CA (protein phosphatase 3 catalytic subunit alpha)
- ABCC5 (ATP binding cassette subfamily C member 5)
- DNAJC9 (DnaJ heat shock protein family (Hsp40) member C9)
- CRISP3 (cysteine rich secretory protein 3)
- REEP5 (receptor accessory protein 5)
- RRAGD (Ras related GTP binding D)
- NEIL3 (nei like DNA glycosylase 3)
- GNL3 (G protein nucleolar 3)
- NMT1 (N-myristoyltransferase 1)
- MBNL1 (muscleblind like splicing regulator 1)
- DCK (deoxycytidine kinase)
- ADAM10 (ADAM metallopeptidase domain 10)
- SORD (sorbitol dehydrogenase)
- WAPL (WAPL cohesin release factor)
- DKK1 (dickkopf Wnt signaling pathway inhibitor 1)
- SLC25A13 (solute carrier family 25 member 13)
- LBR (lamin B receptor)
- WT1 (WT1 transcription factor)
- PI3 (peptidase inhibitor 3)
- ACTA2 (actin alpha 2, smooth muscle)
- B3GNT1
- TMX4 (thioredoxin related transmembrane protein 4)
- MAD2L1 (mitotic arrest deficient 2 like 1)
- TFPI (tissue factor pathway inhibitor)
- SLC1A1 (solute carrier family 1 member 1)
- SDC1 (syndecan 1)
- UBXN8 (UBX domain protein 8)
- DEFB1 (defensin beta 1)
- MYC (MYC proto-oncogene, bHLH transcription factor)
- IFIT1 (interferon induced protein with tetratricopeptide repeats 1)
- SCAMP1 (secretory carrier membrane protein 1)
- KRT19 (keratin 19)
- AQP3 (aquaporin 3 (Gill blood group))
- SEH1L (SEH1 like nucleoporin)
- CLGN (calmegin)
- PDGFC (platelet derived growth factor C)
- RAB40B (RAB40B, member RAS oncogene family)
- SHLD2 (shieldin complex subunit 2)
- SERPINI1 (serpin family I member 1)
- IGFBP1 (insulin like growth factor binding protein 1)
- GALNT7 (polypeptide N-acetylgalactosaminyltransferase 7)
- SYNCRIP (synaptotagmin binding cytoplasmic RNA interacting protein)
- SPP1 (secreted phosphoprotein 1)
- DDX10 (DEAD-box helicase 10)
- ALDH3A1 (aldehyde dehydrogenase 3 family member A1)
- RGS5 (regulator of G protein signaling 5)
- RAB2A (RAB2A, member RAS oncogene family)
- RRS1 (regulator of ribosome synthesis 1)
- DEGS1 (delta 4-desaturase, sphingolipid 1)
- SPARCL1 (SPARC like 1)
- BCHE (butyrylcholinesterase)
- NCAPG (non-SMC condensin I complex subunit G)
- TYMS (thymidylate synthetase)
- RFC3 (replication factor C subunit 3)
- CCNA2 (cyclin A2)
- PARP2 (poly(ADP-ribose) polymerase 2)
- UBE2C (ubiquitin conjugating enzyme E2 C)
- SHCBP1 (SHC binding and spindle associated 1)
- EREG (epiregulin)
- CSGALNACT1 (chondroitin sulfate N-acetylgalactosaminyltransferase 1)
- MCAM (melanoma cell adhesion molecule)
- NUSAP1 (nucleolar and spindle associated protein 1)
- KIF11 (kinesin family member 11)
- TEX30 (testis expressed 30)
- SESN1 (sestrin 1)
